Organism: Homo sapiens
Source: Enrichr library Kinase Perturbations from GEO
Set type: genes differentially expressed after knockdown, knockout, mutation or overexpression of the named gene
Resource: http://www.ncbi.nlm.nih.gov/geo/

Up-regulated or higher (300):
GP6, PPP4R2, TANC1, TNN, MRPL45, LINC02249, AFG2B, CRYGS, SNX27, BANP, SRL, PANK2, SLMAP, EFEMP2, NF1, COL8A1, RPL5, GTF2A2, RBMXL1, COX7A2L, YIPF5, ARHGEF40, MCPH1, WTAP, CLDN14,
RPL35A, NOP14-AS1, NDUFAF7, IP6K3, FAM76B, ORC2, RAD21-AS1, LOC440896, IKZF4, FBXO11, METTL17, SART3, RYBP, AKAP8, DPT, HLA-DQB1, TXNRD2, LOC729652, LRPPRC, LHX8, ASIC3, LRRFIP2, RBM12B, SAMM50, SLC26A4,
FBXO31, INTS14, PDPK1, LINC01004, PTPN13, WAPL, FGG, SRSF5, CREBZF, EIF3A, PRR9, CAND1, MTG2, IPPK, ZNF449, UBE2B, OLA1, POLR2B, CHRNA2, SLC25A37, HCG22, ANGPTL1, DDR1-DT, FCGR2A, WDR55,
TRIR, NCKAP5L, DERL2, RRN3P3, NBPF8, SPIDR, FUBP3, ANKFY1, KCTD2, TATDN2, METAP1, ARVCF, FLJ38773, TNPO1, TSPAN16, KANSL2, AGBL3, ZBTB5, LCE2B, LOC554174, PACSIN2, TMEM248, PSMB7, FAM120B, IL37,
LINC00459, MYOT, SYTL3, LOC100996349, RACK1, FLJ36848, IRX4, VPS53, THTPA, KSR1, SNX22, TSPEAR-AS1, FAM76A, SHPK, TCF20, EIF3H, LINC01013, CCDC66, MTPN, RPL23A, PRRC2C, ZNF678, DDX52, DGCR6L, MZT2B,
CNOT7, TRIM44, SAP30BP, FLJ46875, LOC101928388, B3GNT1, B3GAT1-DT, ATP1A3, SRGAP2, RUFY2, VIRMA, LRRC40, TH, SREK1, EFCAB3, IGLC1, HNRNPM, ARAP2, LRRC1, HEMK2, UBXN2A, CSF2RB, ZNF613, MED14, EMC1,
FLJ41455, NAPSA, MTCP1, KLF10, ADNP2, KDM1B, MBD4, SLC12A1, PSMF1, ZNF526, OAZ1, INGX, RPRD1B, SMC5, FRMD1, ZNF586, HEXB, MIR600HG, UBN1, USP46, WNK1, SMARCC2, MED19, RUFY1, DIABLO,
PDE6H, LOC100128176, MTSS2, ZNF687, EZH1, ERLN, BRD2, ELL, LOC101928865, LTO1, ARPC5, SEC24D, CCDC50, VPS37C, BRPF1, ZC3H13, ZRANB2, SUN1, RAE1, OPRL1, LIN7C, SRSF12, PCBP2, ESRRG, NEK4,
MS4A14, NET1, LCTL, SYT6, OR10A3, ZNF212, HTR4, DERL1, TFG, PCBD2, SMAP2, FSD1L, PTCD2, YTHDC1, CELF1, PDE7A, ZNF702P, COPS4, EWSR1, DOCK9, SEC14L1, SNRK, LOC400940, CWF19L2, ITPR3,
MFSD8, PPHLN1, CAPN2, PWRN2, WFDC11, MGC70870, ZNF77, EIF4A2, KLHL32, FGF13, LIN37, LRRC14, F10, TRIM39, DHX32, ZBTB35, RYR2, LOC100506071, MACROH2A1, EIF4B, DLGAP4, ZKSCAN2, ENO1-AS1, EPG5, ZBTB21,
LCOR, LUC7L3, CNIH1, TERB2, EEF1D, ASB1, GTF3C3, RPLP1, TOX4, DDHD2, UBE3B, CEP15, USP42, ZNF248, ZNF770, SLC10A7, GUCY1B2, RPTOR, EEF1G, LARP1B, MPP4, TUBGCP6, HEATR1, DHX16, LOC101929239,
SPPL3, PCMT1, NOL8, LINC00327, PHIP, BPNT1, IFT25, MRFAP1, CLASP2, FLT1, HBS1L, ATG4B, GUCA2A, CUL4A, SLC26A3, ING5, TNRC6C, WBP4, LRP10, CRYBA1, VPS35, HERC2, LOC654342, RPL37A, ALPK1

Down-regulated or lower (300):
ADAM11, ADAM3A, ADAMTS9-AS1, ADCYAP1R1, ADH4, ADPRHL1, AGTR1, AHSG, AIF1, ALB, ANHX, APOBEC4, ARMCX1, ARPP21, ASB14, ASIC5, BET1L, BEX1, BGN, BMP1, BORCS6, BRD3, C11orf21, C14orf39, C1QA,
C1QL1, C1QTNF7, C2orf81, C4orf54, C5orf58, CA12, CACNA1F, CALN1, CASP8, CASR, CATR1, CCDC127, CCNK, CD1C, CD200, CD53, CDH7, CDKL2, CFAP90, CFAP96, CFI, CGA, CHCT1, CHI3L2, CLEC3A,
CMTM8, CNBP, CNMD, COLGALT2, COMMD6, CPLANE1, CR1, CRB1, CRTAP, CTBP1-AS, CXCR3, CYP19A1, CYP4A11, D21S2090E, DCSTAMP, DEFA5, DGKE, DLL4, DSCAM, DTX3, EFCAB10, ELOVL2, ENAM, ENPEP, ENTHD1,
EOMES, EPS8L2, ESPN, ESR1, EVA1B, FAM163A, FAM178B, FANCD2OS, FCGR2B, FGA, FGF18, FGF2, FGF23, FGF7, FKBP6, FNDC4, FOXP4, FSCN3, GABRB2, GCSAML, GET4, GIGYF1, GLDC, GNL1, GPR156,
GPR21, GRIA3, GSN-AS1, GUCY1A1, H1-8, HCN3, HCRT, HHIP, HOXC4, HOXC8, HS1BP3, HS3ST3B1, IGF2-AS, IGSF21, IL17A, IL17RE, IL32, IL5RA, IMPG2, IQSEC2, IRAK3, ITGA11, ITPRID1, KCNC1, KCNJ12,
KHK, KIAA1210, KLHDC8A, KLHL31, KRTAP1-3, KRTAP2-4, LDC1P, LDLRAD4, LINC00244, LINC00867, LINC00964, LINC01210, LINC01289, LINC02210, LINGO2, LIX1, LOC100128175, LOC100129461, LOC100131756, LOC100505622, LOC100505711, LOC100506114, LOC100506319, LOC101927273, LOC101927623,
LOC101928052, LOC101928167, LOC101928516, LOC101928694, LOC102724814, LOC149351, LOC202181, LOC283674, LOC283693, LOC286059, LOC339978, LOC340090, LOC388942, LOC403323, LOC440117, LOC729307, LPAR6, LRRC31, LRRK1, LTB, LYPD5, MAP3K12, MAPK4, MAPRE3, MDGA1,
MED26, MEOX2, METTL15, MIER2, MIR137HG, MLC1, MLLT1, MYCNOS, MYL10, MYL12B, MYLK2, MYLK3, NAA80, NAALADL1, NECTIN1, NEUROD6, NEXN-AS1, NOX4, NOX5, NPAS3, NPFF, NPSR1-AS1, NREP, NRROS, NTRK2,
NTSR1, NXF2, NXPE1, OR2H2, OR7E104P, ORF1, OSM, P2RY8, PCDH10, PCDH11Y, PCDH17, PCDHA2, PDE10A, PDZD9, PER1, PERM1, PGLS, PINLYP, PKD1L1-AS1, PLCB4, PLCL1, PLIN1, PLXNC1, PPP1R14D, PPP1R3A,
PRB4, PRO2012, PTPN22, PTPRB, PTPRC, PTPRCAP, PYY, RANBP17, RBFA, RBFOX1, RBMS3, RELL1, RGN, RGS6, RGS7, RNF122, RNF31, RPL19, RPL9, RPS8, RSU1P2, RXRB, SCARA5, SCN2B, SEMA4G,
SETDB1, SFSWAP, SILC1, SIRPD, SLC13A2, SLC16A1-AS1, SLC26A1, SLC43A3, SLC5A11, SLC5A12, SLC7A10, SLFNL1-AS1, SMOX, SOX2, SOX8, SPATA31F2P, SPATA41, SPON1, SQSTM1, STARD8, STK32B, SULT1C2, SUMO4, SYT11, TAGAP,
TDO2, TEX15, TMCO5A, TMEM213, TMEM277P, TRIM17, TRMT9B, TRPS1, TTTY13, UCHL1, UGT2B4, UNC13C, UPB1, USP49, VCAN, VPS9D1-AS1, WDTC1, WIZ, ZDHHC14, ZEB1, ZNF107, ZNF333, ZNF582, ZNF775, ZSCAN32

Gene list: FGFR3_knockdown_174_GSE41035
Study: GSE41035
